Gene set: BRD-K45253154_-666_MCF7_6.0_h_10.0_um
Species: Homo sapiens
Database: Harmonizome dataset LINCS L1000 CMAP Signatures of Differentially Expressed Genes for Small Molecules
Set type: small molecule perturbation
Association: gene-small molecule associations by differential expression of gene following small molecule perturbation
Measurement: gene expression by L1000 assay

Increased expression (89):
1060P11.3 ABCC4 ABCG2 APOD ARG2 BCHE C1RL CACNA2D2 CBR3 CFB CFD CHRDL1 COL9A2 CX3CR1 CYFIP2 DEGS1 DHRS7 EPN2 FADS1 FSD1 GCH1 GDF15 GLRX HERC6 HMGCS1
HSPA12A HSPA2 IGFBP2 IGSF3 ISG15 KHDRBS3 LGALS3BP LGALS8 LMO3 MAOB MAP1B MATN2 MKNK1 MT1M MTSS1 MX1 NCAM1 NELL2 NIBAN1 NKX3-1 NR2F1 NT5E NUPR1 OAS1 OAS2
OAS3 OSBPL10 PBK PDZRN3 PGF PGM1 PLEKHB1 PLIN2 PNMA2 PON2 PRKCA PTGDS PTK2 PTN REEP1 RIMS3 ROBO1 RTN1 RTN2 SCCPDH SERPINB2 SHISAL1 SLC24A3 SLC25A14 SLC2A6
SOX9 STMN2 STXBP1 SYNGR3 SYNM TFPI2 TGFBR3 THSD7A TMSB15A TNC TRIM2 USP18 VLDLR XAF1

Decreased expression (44):
ACP5, AGR2, AMFR, AREG, ASPN, BAG1, CCL18, CEACAM6, COL1A1, COL5A2, DDX21, DPH2, EPCAM, EREG, FKBP10, GCLC, GPRC5A, H2AC6, ITGB1BP1, KCTD12, KIDINS220, LCN2, MAGEA3, MAGEA6, METTL1,
NUP98, POSTN, PRKD3, RRP12, RRP1B, RRS1, SATB1, SLC37A4, TACSTD2, TAGLN, TCF4, THY1, TLR4, TMC5, TSPAN8, UBE2G2, VOPP1, WDR43, ZNF586
